Organism: Homo sapiens
Source: Enrichr library RNAseq Automatic GEO Signatures Human
Set type: genes differentially expressed between conditions of a GEO RNA-seq study

Up-regulated or higher (250):
VDAC1, H3-3A, LITAF, CD59, RPL6, RPS25, SKA2, RPS10, SUMO1, RPS16, RPL41P2, COTL1, TPT1, MALL, CPLX2, HDGF, ATP5PD, RPL31, RHOA, MTPN, RPS7, TMOD3, RPS12, H1-4, RPL4,
RPS19, MRFAP1, NEDD8, MT-CO3, RPL38, YWHAE, MYL12A, H2AC13, GNAS, H1-2, COX8A, VBP1, EIF4G2, PFN1, H2BC4, DHFR, GSTP1, CYCS, LGALS1, CBX3, PRDX1, CNBP, MGST1, ERH, RPL8,
TAX1BP3, RPS27A, UBA52, NACA, RPS13, H2BC18, EEF1G, RPL18, ANP32E, CFL1, RPL35, TWF1, EID1, RPL13, NUCKS1, RPS6, TMED2, YBX1, RPS23, COX6B1, REEP3, EI24, CAPNS1, DSTN, TCEA1,
RPL27A, DBI, CD63, TAGLN2, TPM3, RPS24, HINT1, RPSA, IRAK1, PTGES3, H2AZ1, S100A4, H3C2, RSL24D1, FAU, YWHAZ, HNRNPA1, RPL17, SET, H4C14, ERGIC1, EEF1B2, COXFA4, ARPC3, RPS15A,
VTI1B, SNRPD2, EIF5A, H2AC17, NME1, HMGB1, RPS27, H2AC12, RPL26, NPM1, NME2, ACTG1, RPS2, TMEM123, CALM1, DEK, UQCRH, DAZAP2, SMS, PRDX5, H3C13, RAD23B, RPL27, MOB1A, RPL5,
RPS8, H4C8, H2AC11, PTMA, RPL32, RPLP2, TUBA1B, S100A6, SUMO2, BASP1, CHP1, ACTB, C12orf75, NDUFS5, RPL7A, FTL, RPL24, RPL35A, PDCD5, TUBA1C, MT-CO1, RPS11, B4GALT1, FTH1, SRP9,
CYB5B, CCDC25, TMSB4X, MYL6, CBX1, ALDOA, PSMA4, H1-3, RPL13A, YWHAQ, PGRMC1, HNRNPAB, STRAP, RPL29, PGAM1, POMP, RPS18, ETF1, MAPRE1, MT-CO2, TPM4, RPS14, RP11-641D5.1, MT-ND5, RPL19,
RPL36, LDHA, SNRPB, OAZ1, RPL7, JPT1, GPX2, RPS3A, SEC61G, UQCRB, SAP18, RPS4X, RPL23A, LRRC59, ACTR2, RPL14, KRT81, KDELR2, RP11-673C5.1, TMED10, ARPP19, GLO1, S100A10, H2AC18, RPLP0,
BTF3, RPL30, VMA21, NQO1, RPL39, GAPDH, PPIA, TOMM20, TXN, RPL36AL, UBB, TIMM17A, RPL23, MRPL51, RPS3, H4C3, HSBP1, CAV1, TMSB10, HSPE1, RPLP1, CALM2, CD24, H2BC5, H2BC12L,
LBH, GNG12, RPS5, RPL15, EEF1A1, PEBP1, RPS20, CHCHD2, RAN, RPS17, RPL11, H3-3B, RPL22, EIF2S2, TPI1, RPL12, RPL36A, NHP2, RPL9P8, RPL10, C1QBP, SSR3, RP11-761N21.2, PARK7, NTS

Down-regulated or lower (250):
ENGASE, LRBA, DYNC1H1, ATAD2, NBAS, KDM5B, EIF4A2, LUC7L3, DMTF1, MYCBP2, WDPCP, DENND4C, TMEM45A, POLR2J3, MYH9, SPTBN1, VPS13C, FLNA, CDK5RAP3, CCNL2, KNL1, SACS, SMCHD1, CHD9, SKIC2,
EFHC1, ACADVL, SF3B1, NPIPA1, ACCS, HERC1, KHDC4, LAMC1, ITGA3, FBN1, TMEM184A, TIGD1, SUGP2, CEP295, VPS13A, TXLNGY, ZSWIM8, CENPF, GABRE, KPNA5, RIF1, TOP2A, ITPR2, LRPPRC, CPLANE1,
TLN1, IQGAP3, ARHGEF28, NBPF9, FN1, SHPRH, SYNE1, MAN2C1, NBEAL1, SMG1P3, PAN2, SETX, PRPF39, TAF1D, PNISR, COL7A1, CDK10, KNTC1, NOPCHAP1, DUS1L, ITPR1, DDX11, MYOF, BLTP1, SLC4A7,
NSUN5P1, ASCC3, SZT2, FBN2, HECTD4, LRP1, BIRC6, HERC2P9, CAND1, URB1, CCNL1, USP34, CPNE7, CEP350, OGT, CLTC, FRYL, LAMA5, KIFC2, COL12A1, SULT1B1, MYH10, PRKDC, AHSA2P, THSD7A,
HECTD1, CREBZF, UBR2, SPTAN1, ABCC5, SGSM2, HDAC6, RTTN, CCDC144BP, SNRNP200, SON, SLC26A6, BTAF1, EIF4G1, HEATR1, WDR90, IQGAP1, FAT1, AKAP9, FAM241A, ADAMTSL3, GCN1, AHNAK2, PRPF8, RPAP2,
FLNB, JAG1, PAXBP1, SCAND2P, PIK3R4, TEP1, RBM39, TRRAP, UTP20, UHRF2, AGRN, PILRB, BRWD1, UTRN, CFLAR, CAD, HKDC1, ASTN2, DMXL1, DDX60L, AHCTF1, SMG1P5, WSB1, IGF2R, SMG1P1,
POLE, NUP205, MCM3AP, HUWE1, UBR5, PHLDB2, RNF213, NKTR, RALGAPA1, TRIO, TUBGCP6, CKAP5, THOC2, AP000769.1, LRRK2, TBC1D8B, ANKRD36, ARFGAP1, RP11-124L9.2, SYNE2, CLK2, PCM1, LENG8, GOLGA8B, PLEC,
VPS13B, ANKRD36C, MON2, TTN, HLA-DQA1, AP1G2, COPB1, WASH5P, GIGYF1, RANBP2, ZFC3H1, DSP, UGGT2, MAPK8IP3, ABCC2, CIT, SMG1, MDN1, FAM228B, ODF2L, GTF3C1, FRAS1, CCDC144A, CPS1, DMXL2,
VMP1, ATR, LAMB1, POLG, AHNAK, DENND4B, DYNC2H1, NUP160, B4GALNT2, VCL, LTN1, SREK1, MRNIP, FANCD2, PTCD3, THADA, ATM, BRCA2, ASPM, ACACA, RSRP1, CCDC14, TCIRG1, PDCD11, GOLGB1,
NBPF20, WASHC4, HERC2P2, FSIP2, ZNF638, COL4A2, UBR4, DST, DHX9, TPR, GOLGA8A, KIAA1328, EPRS1, PKD1, COL5A2, C5, SAT1, USP9X, FAM219B, MACF1, HERC2, MIPOL1, ZFYVE16, PCNT, N4BP2L2

Gene set: Rna-Dependent Specificities Capsnatching Viruses GSE85474 1
Study: GSE85474
